Gene list: CPC006 HT29 24H-BRD-A62809825-10.0
Species: Homo sapiens
Database: Enrichr library LINCS L1000 Chem Pert
Set type: genes differentially expressed after treatment with a drug or compound
Resource: https://clue.io/

Up-regulated or higher (223):
AASS, ABHD2, ACAN, ACAP1, ACP1, ACP2, ACSF2, ACTG1, ACTN2, ADCYAP1, ADH5, AGR2, AKR1C2, ALDH1L1, ALDH7A1, ALDOB, ALG12, ALOX15, ANKRD12, ANKRD17, ANP32A, ANXA2P1, ANXA2P2, APBA1, APOE,
ARHGAP28, ARHGAP35, ARHGEF3, ARID4B, ASRGL1, ATP11B, BAP1, BCL6, BMP3, BRD3OS, C2CD5, C5, C6orf47, CACNA1D, CACNG4, CACYBP, CAP1, CAPG, CAPN10, CASP6, CAT, CAV2, CBLL1, CCDC106, CCDC144A,
CCKAR, CCL25, CCR9, CD24, CD40, CD79B, CD81, CDC14A, CDHR1, CDKN3, CEP76, CFH, CFHR4, CFLAR, CGGBP1, CLN3, CNPY2, CNTN1, COCH, COL1A1, COLGALT2, CORIN, CORT, COTL1, CPD,
CRADD, CRAT, CRBN, CREB1, CRELD1, CROCCP3, CRTAC1, CRTAP, CXCL11, CYP2J2, CZIB, DCAF10, DCAF11, DCAF6, DDX28, DDX31, DIO3, DLEC1, DLGAP4, DNAJB1, DNMT3L, DPM2, DSE, DSG1, DSG2,
EDEM3, EGF, EHD1, EI24, EIF1AX, EIF3J, EMC7, EN1, ENDOU, ENTPD1, EP300, EP400, EPN2, EPOR, ERGIC3, ERLIN1, ESR1, ETV5, EZH1, FAAP100, FBN1, FBXL12, FBXW11, FLNA, FOXE1,
FOXF1, FOXO4, FOXRED2, FSCN1, GABRB3, GALR2, GCFC2, GDI2, GOLGA1, GPR22, GPRASP1, GRM4, GRSF1, GTSE1, GYG1, H4C1, HAX1, HBB, HBEGF, HBS1L, HCG9, HCRTR2, HDAC1, HDC, HEMK1,
HLA-C, HLF, HRH3, HSD17B11, HSPG2, HUS1, IAPP, IGF1R, IL22RA1, INHBE, INVS, IRS4, JPT2, JUN, KDM4A, KDM4B, KIF15, KLF9, LAMB1, LIMCH1, LINC03124, LSM14A, MAIP1, MARS1, MPC2,
MPIG6B, NAXD, NOS3, NOTCH1, NPC1, NPHS1, NPM1, NPRL3, NR4A1, NRF1, OAT, OR2B2, PAX4, PCLAF, PHKB, PKP3, PLCE1, PLS1, PMM2, PNLIPRP2, POLD4, PPARG, PRKAG2, PTGDR, PTK2B,
RASGRP2, RNF34, RPA2, RRP8, SDHAF3, SIRT3, SLC27A3, SPACA9, SSBP2, STIMATE, TAX1BP1, TBC1D1, TKFC, TMEM39B, TNFRSF11B, TPM1, TRIM13, UNC93B1, VAV3, VWA7, XPNPEP2, ZC3H7B, ZKSCAN5

Down-regulated or lower (283):
AAK1, ACOT13, ACRV1, ACTA1, ACTB, ACTR3, ACTR5, ADAM12, ADAM22, ADAM5, ADAMTS2, ADAMTS7, ADCK2, ADCY1, ADCY2, ADGRA2, ADGRB3, ADGRE3, ADI1, ADK, ADRB2, AFF1, AGGF1, AGK, AHCYL2,
AJAP1, ALAD, ALDH18A1, ALDH6A1, ALPL, ALX3, AMBRA1, AMD1, AMH, ANKHD1, ANKLE2, ANKRD2, ANKRD36BP2, ANXA3, ANXA5, AP4S1, APAF1, APOA1, APP, APPBP2, ARAP3, ARHGAP26, ARHGDIB, ARHGEF10, ARHGEF40,
ARL1, ARMC8, ARMH3, ARSB, ASB1, ASB8, ASGR1, ASNS, ASTN1, ATP2A3, ATP5MJ, ATP5PB, ATP6V0A1, ATP6V0A2, ATP6V1D, ATP8B4, ATRX, BABAM2, BACH1, BAD, BBLN, BBS7, BCAP29, BCKDHB, BCL6,
BDH1, BTN3A1, BUB1B, BZW1, C14orf93, C22orf31, C7, CACFD1, CACNA1G, CACNA1I, CACNG1, CACNG2, CALM3, CALR, CALU, CAPN3, CAPNS1, CAPRIN1, CARS2, CASP7, CCDC92, CCL18, CCL22, CCNK, CD164,
CD47, CD6, CD84, CD86, CDC123, CDC14A, CDC16, CDC25A, CDC27, CDH18, CDH2, CDHR5, CDK16, CDKL5, CENPA, CENPN, CES3, CETP, CHD9, CHERP, CHKA, CHRNA4, CHST3, CIAO3, CLDN11,
CLEC5A, CLUL1, CMPK1, CNGB3, CNIH1, CNN3, CNOT4, CNPY2, CNTLN, COA1, COL1A1, COL4A6, COL5A1, COPB2, COX11, CPNE3, CRYAB, CRYBB1, CRYZ, CTTN, CXCL1, CYP1A1, CYP2A7, CYP2C9, DAXX,
DBN1, DCAKD, DEGS1, DLX4, DOK4, DOT1L, DPYS, DSCC1, DUSP3, ECHDC1, EED, EGFL6, EGFR, EIF4EBP1, EIF4G1, ELAVL4, ELMO1, ELOVL5, EPB41L1, EPHA4, ESRRA, EVX1, EXOSC2, FAM131A, FBN2,
FBXW4P1, FCAR, FCGRT, FDPS, FERMT2, FGF18, FGFR2, FGFR3, FLJ11292, FOLH1, FRAT1, FRAT2, FUBP1, FUT2, FXYD3, FXYD7, GABPB1, GABRG2, GAS7, GATA2, GFI1B, GK, GML, GNAS, GNB3,
GPATCH3, GPLD1, GPR107, GPX7, GRAMD1C, GRK3, GRN, GTF2A1, GTF2E2, GUCA2B, GUCY1A2, H2AC4, H2AC8, H2AZ2, H2BC5, HAMP, HIF1AN, HPCA, HROB, HSPA13, IARS2, IFRD2, IKBKE, IL1R1, ITGB5,
JMJD6, KIFBP, LAGE3, LAX1, LBR, LDAH, LHCGR, LINC01558, LRRC41, LSR, MACF1, MAP3K12, MTFR1, MYL9, MYO1F, NENF, NGRN, NR1H2, NR4A3, NT5DC2, NTRK2, NUP133, OPLAH, OXCT1, PACRG,
PAFAH1B3, PCM1, PIK3R4, PLCB3, POLG2, PRKCD, PSME2, PTK2, PTPRC, RAB27A, RALA, RECK, RPN1, RTL10, SACK1E, SATB1, SEC61A2, SLC37A4, STAT5B, SUGCT, TFDP1, TGFBR2, TIMM17B, TMA16, TOR1A,
TRAM2, TSPAN4, TUBB6, TXNL4B, WASF3, WNT6, ZC2HC1C, ZNF862
